# MT-CYB

Organism: Homo sapiens
Source: CM4AI KOLF21J CRISPRi Gene Perturbation Atlas, Harmonizome

Up-regulated genes (238):
HPGDS, SH2D1B, PCDH10, UTS2B, C3orf80, REP15, PIGZ, RNASE11, PLA1A, SLC2A7, SLC26A11, LY6K, SPINK6, PRTN3, SPATS1, CENPF, RAB20, SMIM9, TBCA, CFHR3, PCDHGB4, OR5A1, TWIST1, SLC35G5, ABCA13,
NTRK1, MYOCOS, TMEM167A, ARR3, SLC15A5, SERPINB12, RTN4RL1, PPY, NEDD8, S100B, PCDHGB3, AZGP1, SYT7, NPFFR2, MYLK2, SH2D6, VTCN1, RPL29, TEX53, PRH2, SURF2, SERPINB7, NSUN6, DBNL, CEACAM5,
SIX3, KL, SMPD1, BHLHA9, TBX10, RAB27B, SMPD3, SERPIND1, STYX, BCL2L15, DNAAF6, RSPH10B2, SLC44A4, WWC3, BEST3, CFAP206, SPIN1, AADACL3, MS4A5, SAR1A, PRR36, MBOAT4, WBP2NL, CALML4, FGF4,
HRH4, ARFRP1, OR9Q1, C1QTNF1, HLA-F, HEPHL1, POLR1C, AKAP17A, EDN3, MORC1, LST1, BSX, URGCP, CENPU, EZHIP, VNN1, LMLN, SLC7A9, ZNF283, PPP4R4, CIST1, C20orf144, OTP, P2RX3, LY6G6D,
EPCAM, GDA, HHIPL2, CCBE1, PAG1, KCNE1, CD22, COX4I2, CCNB1IP1, SOX14, CATSPERH, USP26, SLC34A1, RBP4, ANGPTL3, CD48, RCBTB2, LBHD1, SNX25, SLC37A2, IGFL3, TCEAL5, FUT3, SNCG, GAS2,
WEE2, TMEM225B, LRRC38, MEIOSIN, SCIN, ART4, SLC6A1, RNF128, SPI1, TAS2R41, LYPD5, SPATA4, EIF3B, IGIP, CCDC166, CRB1, ACSL5, PHYHIPL, EGFL6, RAB11B, KLF4, TRPM5, PDPR, MACROH2A2, PCDHA12,
ZNF467, VSX2, HCRTR1, WDR87, CHRNA1, SCN3B, SKOR1, MCUR1, RTP3, LRRC46, CSNK2A2IP, IL1B, AMER3, STAP1, GPD1, POLR1B, JAML, MORN5, UMODL1, ABCA8, UCP1, KY, HBZ, FOS, EFCAB9,
LIPH, NUTM2D, TAS2R46, SLC30A4, IL1R1, IGSF6, SLC26A1, DFFB, SLX9, OTOP3, COL4A1, FAM167A, KHDC4, ZNF470, ZFP62, RBM24, KCTD14, SDR16C5, ZNF648, KIAA1549, DNAJC28, MIER3, SCN2A, CHRNA2, PSMA1,
GCOM1, LOC102724877, C8orf74, MPIG6B, OVOL3, GPX5, FAM181B, HLA-DQA1, OR56A3, ZAR1L, MSMP, KCNMB1, BNIP3L, PNPLA1, CFAP97D1, ZC3H11B, SIRAL2, GUCY1A1, NKX6-3, FAM135B, ZNF420, MUC22, ZBED6, PRSS21, RUFY4,
E2F1, MCOLN3, PCDHA6, GRAMD2A, JCAD, CROCC2, CER1, AZU1, DEFB134, OAS3, AOC1, ENTPD8, GMEB1
